Organism: Homo sapiens
Source: Harmonizome dataset CM4AI KOLF21J CRISPRi Gene Perturbation Atlas
Set type: gene perturbation
Association: gene-gene perturbation associations by differential expression of gene A following perturbation of gene B
Measurement: gene expression by RNA-seq

Increased expression (268):
EPX, GADL1, KLK5, MYZAP, FNDC7, SSMEM1, GFAP, SLC6A13, PDZD9, SLC22A1, ADAM8, S100Z, NRAP, CXCR2, CYP2J2, DEFB134, TNFRSF18, CEACAM16, PNLIPRP1, ADAMTSL4-AS2, SERPINB3, FBXL22, ADAP1, MEIS1, KYNU,
SYCE3, ITIH2, SIDT1, H4C14, MYO16, PCDHB1, ZNF467, HGD, GLUD2, INHBB, SPINK14, ATOH8, NYAP2, TXLNB, CLEC12A, TAS2R10, USP26, AKR7L, SLC26A9, PGAM4, CRB1, CNTNAP4, AZGP1, HCRTR1, ADTRP,
LCN15, RAPSN, UBE2U, TAL2, KCNIP3, C19orf67, TNFSF10, CD69, TTLL2, SLC22A13, PAX5, KCNJ4, TNIP3, C8orf48, LGI1, NCKAP1L, LY86, CSNK2A2IP, ST6GALNAC2, GPX5, HTRA4, FRG2C, FMO1, PKD2L1, PLPP4,
SLC2A2, C1QTNF9B, PAPOLB, YIPF7, GBP4, TEX53, H2BK1, LOC124906010, PVALEF, CPHXL, DUSP29, CPLANE2, AJM1, GUCY1A1, H3-5, PIRT, TMEM40, MYPN, LOC124900192, CLDN5, VIT, C1orf87, CDX2, PCDHA3, ACTL8,
FRMD7, TBX21, NCBP2L, CXCL17, TLR6, WNT16, DOK2, CCDC42, GDF6, HAL, TIMD4, ATP2B3, CLDN22, PRR4, MIA, UPK3A, BIN2, IL12A, PLEKHS1, GABRD, KRT17, HS3ST6, NGB, MBOAT4, PCDHGB4,
CH25H, PRND, TMIGD3, GRAPL, GRAP2, ABCD2, HHIPL2, MMP3, POTEJ, SLITRK6, PLGLB1, ABCA10, SHOX2, OTC, RGS8, CSF1R, MYLK2, KLHDC1, SERPINB2, ABI3, HPGDS, MGP, GOLGA8N, CRHBP, ASTL,
ARR3, HHATL, CALHM3, CPA6, TBC1D3L, MUC16, P2RX6, FBXO47, C20orf144, GALNTL5, OR6B1, PRDM13, CLNK, NMUR2, ACRBP, TMEM88, HMX1, NWD2, MMP13, ICAM2, CD33, SP9, PTGS2, TNFSF9, DNAH8,
ZC2HC1B, GSTT2, TGM7, AVP, SOST, CRYAA, SLC24A4, MRPL53, ZNF582, ANGPTL1, SCYL1, IQCJ, TTI1, CADM1, UQCC1, TMEM131L, RPS12, DENND10, CSRNP3, PNMT, ZIC1, CHORDC1, HNRNPA3, NFU1, PARD6B,
PET117, FOXK2, TNIP1, ADORA2A, XYLB, RTL5, AOC3, TSPAN10, CDKL4, SERINC1, PRDM6, HAUS4, ORMDL2, APMAP, CTSH, PEX7, ACTMAP, HDHD2, MTHFS, SLC17A6, MED16, AGFG2, GSG1, SCN2A, BMP2,
PRSS51, DDX43, TEN1, ACP3, PROX1, MRPS16, PLAC9, ZFP2, DPPA2, SACK1B, GRID2IP, NUP210, ATP6V0A2, CHMP1A, PFN1, TMEM120B, CEBPG, TLCD3A, INTS15, FKBP1A, PHF23, ABT1, C1orf216, SLC27A4, ANKRD24,
RPL36A, PSMA4, FBF1, PFDN4, POLR1A, ARF6, METTL26, PRRG2, EHD2, IL7, PHKA2, FAM204A, TIMM17B, CHST13, TP53INP1, PTPN18, DERL2, PLEKHJ1

Decreased expression (131):
MYO7A, ADAM33, CLSTN2, TNFRSF13C, PODNL1, FLT3LG, EVI2B, PRRT4, MAGEA4, AZU1, FER1L6, NDP, CBX8, PTPRB, ZFP57, BTLA, SPINT4, RDH16, FXYD2, MYO1G, NAT16, MMP28, SLC39A4, CDKN2D, SH2D7,
IRF4, CMKLR1, PRG4, PRTN3, ALX1, TENT5A, MTTP, GPRC6A, ALKAL1, SAXO5, CACNA2D4, TLR5, CATSPERD, C1QTNF1, AVIL, MTMR11, FGR, ABLIM2, SLCO1A2, TMED3, ZNF724, BRD3OS, ZNF527, ACO1, ADAM28,
RIOK3, PGPEP1, RFC2, LOC728743, POFUT3, ZNF701, SLC60A1, ANKRD31, GTF3C5, PARG, BCORL1, MND1, TRIM69, HS2ST1, PPIL6, SPAST, NME5, GCNT7, MTHFR, FAM177A1, SULT1C4, SYT7, SAP25, SPMIP8, GLIPR1,
RHBG, DGKH, TIMM50, FAT3, KCTD20, SPATC1L, WDR7, TCEA1, SOD1, ADRA1D, ZFR2, HMBOX1, MYO15B, REV1, GOLGA3, ZMAT1, LTA4H, SERP1, CFAP418, DNAH5, ZIC3, SMIM47, HP1BP3, ASAP1, CCSER1,
TTN, SNRNP200, PRKACB, PARK7, STAU1, PPP1R14B, MOB1B, EPB41L4A, SPRED1, SRRD, ESCO2, ZNF451, PDCD4, DUS3L, KLF13, SLC25A1, SS18, ABCC2, TMEM144, MYD88, NCK1, TAC3, SH3BGRL, RAB11FIP4, SDK1,
BCAS3, AMER1, TK2, HRK, IRF1, AK3

Set: FLI1
Fli-1 proto-oncogene, ETS transcription factor. This gene encodes a transcription factor containing an ETS DNA-binding domain. The gene can undergo a t(11;22)(q24;q12) translocation with the Ewing sarcoma gene on chromosome 22, which results in a fusion gene that is present in the majority of Ewing sarcoma cases. An acute lymphoblastic leukemia-associated t(4;11)(q21;q23) translocation involving this gene has also been identified. Alternative splicing results in multiple transcript variants. [provided by RefSeq, Aug 2012] (NCBI Entrez Gene Database, 2313)
